# Rofecoxib-800 mg/kg in Corn Oil-Rat-Liver-1d

Organism: Rattus norvegicus
Source: Enrichr library DrugMatrix
Set type: genes differentially expressed in rat or human cells and tissues after a compound
Resource: https://ntp.niehs.nih.gov/drugmatrix/

Up-regulated or higher (288):
Aard, Abcf2, Abtb2, Acaa2, Acox1, Acsm2, Acss2, Adamtsl4, Adora3, Adprs, Afg3l2, Agt, Ak3, Akap4, Akr1c14, Akr7a3, Alad, Alas1, Alb, Amacr, Aox1, Apcs, Apoa1, Apoc1, ARD1,
Asns, Atp5mc1, Azgp1, Baat, Banf1, Barhl1, Bcap31, Bkgd, Bsg, C17h6orf62-ps1, C1qa, C1qb, C1qbp, C1qc, C1s, C4bpa, Cacybp, Canx, Cavin3, Cd14, Cd302, Cd63, Cd74, Cdh1, Ces1c,
CES5, Cisd1, Clec4f, Clu, Col18a1, Comt, Cp, Cpn1, Creg1, Ctsd, Ctss, Cuta, Cxcl12, Cyb5a, Cyp1a1, Cyp1a2, Cyp2c11, Cyp2c6, Cyp3a18, Cyp3a23-3a1, Cyp3a9, Dhrs3, Dnajc12, Dusp2, Ebp,
Ebpl, Eci3, Eif2s2, Eif5, Emc3, Ephx1, Esd, Etf1, Exosc4, Fbl, Fbp1, Fcgrt, Fdft1, Fndc3b, Ftcd, Gadd45a, Gamt, Gars1, Gclc, Gclm, Gga3, Gjb1, Gk, Gpha2, Gsr,
Gsta2, Gstm1, Gsta3, Gstp1, Hadhb, Hikeshi, Hsd17b2, Hspa8, Hspb8, Hspe1, Iah1, Iars1, Id3, Igfbp2, Ing4, Inmt, Inpp5b, Insig2, Ipo4, Ipo7, Irak1, Irf7, Irf9, Itih3, Itih4, Jade1,
Kcna2, Kiaa0930, Lage3, Lamtor1, Ldha, Lgals3bp, Lgals8, LOC100910973, Lrpprc, Mal2, Maob, Marchf6, Me1, Mgat1, Mmp2, Mrpl17, Mrpl30, Mrps18b, Msmo1, Mst1, Muc17, Ndufa3, Ndufaf8, Ndufb8, Ninj1,
Nit2, Nkg7, Notch2, Npm1, Nptxr, Nqo1, Nsun2, Oas1k, Olig1, Olr1, Orm1, Osbpl9, Osgin1, P4hb, Pabir1, Papolb, Pecr, Pef1, Pgam1, Pgap6, Pgrmc1, Phb2, Phlda3, Plac8, Plpp2,
Polg, Popdc2, Ppcs, Ppp2r1b, Ppp4r3a, Prdx1, Prpsap2, Psat1, Psma1, Psma5, Psma6, Psmb10, Psmb2, Psmb3, Psmb4, Psmb7, Psmc1, Psmc2, Psmc4, Psmc5, Psmd11, Psmd12, Psmd13, Psmd3, Psme1,
Psme2, Ptgr1, Ptpn11, Pxmp2, Rab11a, Rab5if, Rack1, Rad23b, Ran, Rcbtb2, Rdh10, Reep6, Retsat, Rex1bd, Rexo2, RGD1561181, RGD1564906, RGD1565157, Rheb, Rnd2, Rnf139, Rpl10, Rpl12, Rps10, Rps15,
Rps17, Rps6, Rps8, Rpsa, Rrp7a, S100b, Sap30bp, Sc5d, Sccpdh, Selenbp1, Selenop, Serpina10, Serpind1, Serping1, Sigmar1, Slc10a1, Slc22a18, Slc3a2, Slc40a1, Slc48a1, Slc7a12, Smim14, Snrnp25, Snx3, Spp2,
Srm, Srsf11, Srsf5, Ssna1, Stard10, Stbd1, Stmp1, Stt3b, Sult1e1, Sult2a1, Tacr1, Tars1, Tln2, Tmed9, Tmem147, Tmem205, Tmem97, Tnf, Tnfrsf1a, Tprg1l, Tpsb2, Tpt1, Tubb4b, Ube2l6, Ugdh,
UGT1A6, Ugt2b15, Ung, Upb1, Urah, Usp14, Usp18, Usp5, Vdac3, Vps29, Vtn, Yars1

Down-regulated or lower (312):
A2m, Aadat, Abcc6, Abi1, Acadl, Acadm, Acadvl, Acly, Acp2, Acsl4, Acy1, Adh1c, Adi1, Adtrp, Agxt2, Ahcy, Aifm1, Akr1d1, Alas2, Alcam, Aldh3a2, Aldh6a1, Ammecr1l, Ang, Anp32a,
Apoa2, Apoa5, Apoe, Arf4, Arl6ip5, Arl8b, As3mt, Asgr2, Asic3, Tat, Atp5f1a, Atp5f1c, Atp5mc3, Atp5pb, Atp5po, Avpr1a, Babam2, Bcas2, Bckdhb, Btg2, C3, C9, Ca3, Calm2, Carhsp1,
Ccl6, Cd8b, Cdc50a, Cdh17, Cdkn1a, Cdo1, Cebpa, Cela1, Cert1, Cib1, Clk4, Clpx, Copb2, Cops9, Cox18, Cox7b, Cpb2, Cpne3, Cpq, Crem, Crot, Crym, Csad, Csrp1, Cth,
Ctsc, Cul3, Cyp2a2, Cyp2c22, Cyp2e1, Cyp51, Cyp7a1, Dars1, Dctpp1, Ddc, Decr1, Depp1, Dgat2, Dhtkd1, Dio1, Dnase1l3, Uox, Dpys, Echdc2, Eef1b2, Eef2, Egfr, Ei24, Eif4a1, Enpep,
Enpp3, Ergic1, Erp29, Ethe1, F10, Fabp1, Fads1, Fads2, Fahd2a, Fam98a, Fasn, Fbxo9, Fbxw5, Fetub, Fmo1, Fmo3, Fth1, G0s2, G6pc1, Gbe1, Gck, Gckr, Gls2, Glul, Gnb1,
Gnmt, Golga7, Gpbp1, Gpm6a, Gsap, Gspt1, Gstt3, H1f0, Hacl1, Hadh, Hao2, Herpud1, Hmga2, Hmgcr, Hnrnpk, Hp, Hprt1, Hrg, HSD3B, Hspa5, Htra1, Ibsp, Idi1, Immt, Insyn1,
Isca2, Ivns1abp, Kdelr1, Khk, Kif2c, Klf9, Pnp, Kynu, Ldhal1, Lhpp, Lias, LOC679725, LOC682398, LOC685548, Lrp1, Macrod1, Manf, Map2k5, Mcee, Mfsd2a, Mgat4b, Mgmt, Mgst1, Mif, Mpc1,
Mpdu1, Mpnd, Mrpl16, Mrpl41, Msrb1, Mtarc1, Mtarc2, Mtch2, Ndufa5, Ndufb5, Nedd4, Nedd4l, Nedd8, Nfe2l2, Nfib, Nipsnap1, Nlgn2, Nme2, Nnt, Nr0b2, Nr1h4, Nr3c1, Nrep, Olr59, Otc,
Pah, Park7, Pbld1, Pccb, Pck1, Pdia4, Pdia5, Pemt, Pfkfb1, Pgk1, Pigr, Pkdcc, Pklr, Plg, Plk2, Pmpca, Pmvk, Pnrc1, Ppa1, Ppdpf, Ppp1r3c, Ppp2r5e, Prdx4, Prkd3, Prkra,
Proc, Prph, Psma4, Psmd2, R3hdm2, Rab29, Rarres2, Rbm39, Rbm8a, Rcl1, Rdh5, Rdh7, Rfx7, RGD1309362, Rhoa, Rida, Rnase4, Rnf10, Rnf130, Rnf19a, Rnf8, Rnh1, Rpl10a, Rpl23, Rpl39,
Rps11, Rps19, Rps20, Rps3a, Scp2, Sdf2l1, Sds, Selenof, Sephs2, Serpina3c, Serpina3m, Sert1, Shfl, Shmt2, Slc22a1, Slc25a25, Slc25a30, Slc2a2, Slc37a4, Slc38a2, Slco2b1, Smad5, Snw1, Sod1, Sparc,
Spcs3, Sqor, Stac3, Sult1a1, SULT1C1, Tbca, Tfrc, Tm4sf4, Tmed10, Tmem14c, Tmem176a, Tmem256, Tor1a, Tram1, Trap1, Tsc22d1, Tsku, Tst, Ttc13, Ttn, Tuba1b, Txn1, Txnip, Ube2b, Ugp2,
Unc5a, Uqcrc2, Urod, Use1, Usp38, Vdac2, Wbp2, Wfdc2, Xylb, Yipf1, Zfp354a, Zfp36l1
